Experiment: NFKB1 INACTIVATION HUMAN GSE20667 CREEDSID GENE 2573 UP
Species: Homo sapiens
Database: ChEA3 benchmark signatures
Content: genes that go up after a single transcription factor is knocked out, knocked down or overexpressed (GEO study)

Genes (281):
AARS1, ACAT2, ACTR10, ACTR2, AKIRIN1, ARCN1, ARF4, ARL6IP1, ARMC1, ARPC5, ATAD2, ATF4, ATIC, ATP6V0B, BTG3, CANX, CBFB, CBX1, CCNB1IP1, CCT2, CCT3, CCT4, CCT6A, CCT7, CCT8,
CDK1, CDK8, CEBPB, CEBPG, CEP20, CHCHD2, CKS1B, CNIH1, COMMD8, COX7A2L, CSNK1A1, CTCF, CTH, CTNNB1, CYCS, CYP51A1, DDIAS, DDX27, DEK, DHX40, DKC1, DNAJB11, DNAJC9, DNMT1, DONSON,
DPM1, DRG1, DSTN, DTL, ECHDC1, EEF1A1, EEF1A1P9, EEF1B2, EEF1G, EIF1, EIF1B, EIF2S1, EIF2S2, EIF4G2, EIF5, EIF5A, ELF1, ENO1, EPRS1, ERP29, EZR, FBXO5, FDFT1, FEN1, FUS,
GARS1, GAS5, GCH1, GDE1, GDI2, GGCT, GLO1, GMCL1, GMNN, GOLGA7, GSKIP, H2AZ1, H4C3, HACD3, HERPUD1, HIF1A, HMGB1, HMGB2, HMGCR, HMGCS1, HMGN2, HNRNPH1, HSP90AA1, HSP90AB1, HSP90B1,
HSPA13, HSPD1, HSPH1, HUWE1, IARS1, IDI1, IMPA1, IMPDH2, INSIG1, IPO7, ISOC1, KARS1, KPNB1, LMNB1, LUZP6, MAPRE1, MARS1, MGME1, MMADHC, MRPL3, MRPL32, MRPL42, MRPS10, MSH2, MSMO1,
MT-CO1, MT-CO2, MT-ND3, MT1H, MT2A, MTHFD1, MTHFD2, MZT1, NACA4P, NAE1, NANP, NARS1, NBPF10, NBPF15, NET1, NIPSNAP2, NONO, NOP56, NOP58, NPM1, NT5C3A, NUCKS1, NUCLEOLIN, NUDT15, NUSAP1,
OAZ1, PBK, PCK2, PCLAF, PCNA, PDIA3, PDRG1, PGRMC1, PHGDH, PMAIP1, PNRC2, POLE3, POLR2G, PPA1, PPP1CC, PRDX4, PRPF19, PRPS1, PSMC3, PSMD11, PSMD14, PSMG1, PTGES3, PTP4A2, RAD21,
RAD51C, RAE1, RBBP8, RBM18, RFC3, RFC4, RFK, RHOA, RMI1, RNF138, RPA1, RPIA, RPL10A, RPL11, RPL13AP6, RPL23, RPL27, RPL39, RPL41, RPL5, RPL9, RPLP0, RPLP0P6, RPN2, RPS19,
RPS2, RPS3A, RRM1, RRM2, RSL24D1, SCD, SCOC, SDCBP, SEC23A, SELENOF, SESN2, SETP4, SGPP1, SHMT2, SLBP, SLC3A2, SLC7A1, SLC7A11, SLC7A5, SNHG1, SNHG7, SNHG8, SNRNP48, SNRPB, SNX10,
SPCS2P4, SPDL1, SQLE, SRP19, SRP9, SRSF2, STK24, STRAP, SUPT16H, SYPL1, TARS1, TCEA1, TDP2, TFRC, TIPRL, TKT, TMA7, TMBIM6, TMED2, TMED8, TMEM123, TMEM165, TMEM167B, TMEM38B, TMEM97,
TMX1, TNPO1, TOP1, TOP2A, TPT1, TRAM1, TRIB3, TSEN15, TXNDC12, TYMS, UBA2, UBC, UBE2D3, UBN1, USP1, VAMP7, WEE1, XPOT, XRN2, YARS1, YME1L1, YRDC, YTHDF2, YWHAE, YWHAG,
ZFAS1, ZFR, ZNF286B, ZNG1A, ZRANB2, ZWINT
